# Defined Set Epigenome Contribute GSE85606 1

Organism: Homo sapiens
Source: Enrichr library RNAseq Automatic GEO Signatures Human
Set type: genes differentially expressed between conditions of a GEO RNA-seq study

Up-regulated or higher (250):
PLXNA1, VIT, TDRD1, DIP2C, PROSER2, MKNK2, KLHL3, ITGA11, ADAMTS2, SLC22A15, PCDHGB5, CADM4, MXRA5, SEPTIN6, PTPRN2, SASH1, TMOD2, TMEM178A, NEK11, PTPRO, MAN1C1, ISL1, DLC1, ZMAT1, MFAP5,
FAM149A, SUGCT, HCN2, GREM1, SERPINB9, FNDC4, ADH1A, CGREF1, MPP7, NOTCH1, DEPTOR, SGMS2, LOXL3, CHST15, PMEPA1, DMD, PDE3A, PARD3B, B3GALT2, SH3BGRL2, KALRN, LRP5, SORBS2, SGCG, LMCD1,
CARD6, TRAM2, ZNF423, PRKG1, TMEM47, SATB1, ANO3, PCDH10, ATP10A, PCDHGA4, COL5A3, PXDC1, PPIC, FHL2, KCNH1, TCF4, NKX3-2, PRKD1, SFRP4, ITM2B, EPSTI1, TLCD5, GGT5, KIT, ABCB4,
PAWR, ZNF501, MTCL3, PTPN21, CELSR2, MAGEE1, EPDR1, CTD-2331H12.5, ZNF793, PGRMC2, GDF6, SYNPO2, SH3PXD2A, DIO2, FNBP1L, FOXO1, SYCP2, TRMT9B, PTPRQ, FMO3, GYPC, RP5-1052I5.2, ESAM, RNF182, GGACT,
MYO1D, RASGRP2, ITGB1P1, CCN2, SLC6A9, HOXB2, STX11, SMIM10L2B, SLC1A4, CCDC81, HSPA2, PLCL1, CNTN4, KAZN, MARK1, ADH6, OLFM1, PCDHB14, HHIPL1, DOK4, C1GALT1C1L, LOX, STS, RAI2, CRISPLD1,
AC009299.4, SPINT2, PTHLH, MAB21L1, STAT4, PCDHB10, CYP4V2, GUCY1A1, FRRS1, TBX18, CHSY3, ZNF454, SH3TC1, ADCY3, LHPP, FUOM, APOBEC3D, CDH6, SLC9A7P1, HAPLN3, DNAAF11, CNN1, DMGDH, SATB2, FAM120C,
SLC24A1, PPM1K, CRYAB, CSTA, ADM2, CA5B, HOXD8, C3orf70, TTBK2, ADRA2C, MFGE8, ADH1B, PTPRD, RBMS3, PRR5L, GAS7, PODNL1, FLRT2, LGMN, CERS6, EGFLAM, SYPL2, FNIP2, FAT1, FSTL3,
PYGM, IFT43, PEG3, RP11-12A20.7, AMIGO2, SGCE, CPXM2, GUCY1B1, GHR, IFI30, EBF1, ANKRD31, CCDC80, EDN1, INSR, SDC2, APCDD1, DNAJC12, HLA-DPA1, MGARP, VGLL3, ABCC9, NSG1, COCH, SVEP1,
KLF12, FBN1, MARCKS, SLC38A10, CSRP2, HSPG2, HERC6, RASSF2, AFAP1, JPH2, IGF2BP1, EXPH5, IGFBP2, ALPL, COL4A2, GYG2, THRB, TMTC2, APLP1, CLEC14A, RGN, COL1A1, LBH, FRZB, TP53I11,
JAK3, SNTB1, NOTCH3, FOXD2, PALMD, PRICKLE1, CCR7, RASGRP1, SCUBE3, EHHADH, COXFA4L2, SULF1, KLF7, HOXB3, MXRA5Y, ABCB1, ATP13A2, RNF150, ZFP2, ATP7B, LRRC32, VSTM4, NTN4, MID1, HTRA1

Down-regulated or lower (250):
PMEL, BAZ1A, EMB, HDAC1, PARD3, RGS3, TRPA1, RAB8B, PHLDA1, RPS6KA3, FAM167A, DACH1, HNRNPA1P49, LAMA3, HHIPL2, PAQR5, CAMK1G, PITX2, CLK1, TJP2, SPDYE10, MEMO1, C10orf55, LPAR3, ABHD17C,
MYZAP, VAT1L, DGKE, PTGDS, ACAA2, ZNF3, CUZD1, GSR, CDK11A, DRC10, SLC30A1, SDHA, RADX, ABCC3, GNG2, SORD2P, DNAJC22, IL1B, CNOT9, DAXX, KDM5D, EYA4, TMEM69, RP11-96C23.11, YPEL1,
PI4KB, SRPK1, ANKRD35, CADPS, TNIK, KREMEN1, NPIPB6, GMPPB, H2BC20P, CXCL8, RP11-87C12.2, BTN2A2, BCL2, WASH6P, IL6ST, CXADR, PDP1, KBTBD8, AFG3L1P, PARP4, TMEM120B, LRRC37A, RNF145, IGF2BP3, FKBP5,
ANXA3, RP11-1J11.1, MACROH2A1, LPXN, C1QTNF1, KRABD1, DHX32, SUGP2, RP11-635N19.2, CYB5B, F2RL1, RP11-266L9.1, RAB27A, GLDN, ADGRA3, SLCO4C1, AC011330.5, ZSCAN16, TMEM100, ARGLU1, SERPINB2, RAB13, SHC4, CAPRIN2, MARCKSL1,
RAPGEF6, CIART, DDX3Y, CCAR1, CYP2S1, TRBC2, NDUFV2, AP1S2, PGF, WDR33, TRIM11, UTP18, SLC26A6, CD74, PNISR, TOM1L1, PPIF, FAM162A, NPM1P14, RP11-366M4.11, C3, C3orf52, TUBA4A, COL4A6, TRHDE,
ZC3H12C, PDE8A, PKIA, SLC35E1P1, ARFIP2, GABRG3, EIF3CL, TSACC, CDKN2AIP, METTL17, H3C6, IL31RA, COL7A1, CDK15, SULT1A3, LRRC8C, TEK, AKAP6, VPS54, TMEM154, GDF15, FAM76B, NKD2, BTN2A3P, TOP3B,
ST6GALNAC2, FERMT1, CNTN3, UTY, AUH, ARHGEF39, KCNJ6, UBE2G1, TMEM164, NAMPT, EPHB6, C21orf140, CDK5RAP1, MMD, IP6K2, INSC, BATF2, SLC4A4, SYTL2, GPAT3, WASH5P, COLEC12, C6orf136, CCT6A3P, TRIM61,
PLXNB3, PLAT, PHB1P9, RFX5, PAXBP1, H2BC9, CAB39, PNN, RP11-815J4.6, NRG1, PPP2R5A, MAML3, CNTF, USP43, MOSMO, SYT14, GCOM1, SSX2IP, SLC7A2, STC1, SDK2, THOC2, UBLCP1, NR4A2, SPRED3,
TDRD12, TENM3, ALDH6A1, PISD, PRLR, COL4A5, TM4SF1, TRIM16, RAE1, CXCL5, RP11-402K9.1, EPM2AIP1, TBX3, BMAL2, MYH10, KCNJ15, CLU, KIF7, MLPH, SNCA, DDX28, ARHGAP6, ABCC4, CENPV, ACADVL,
PCTP, FAH, GREM2, PNRC2, GLCE, LBR, WTAP, PLAU, PAXIP1, HSD11B1, RAB43, TMEM14B, CLUH, TBL1X, CNTRL, AHRR, ITGA2, STRA6, IKBKB, ABTB3, ITPKA, CRTC2, LYST, MPP1, RP1-34B20.21

Study: GSE85606
